Organism: Homo sapiens
Source: Harmonizome dataset LINCS L1000 CMAP Chemical Perturbation Consensus Signatures
Set type: small molecule perturbation
Association: gene-small molecule associations by differential expression of gene following small molecule perturbation
Measurement: gene expression by L1000 assay

Increased expression (182):
TSPYL2, UBE2O, PIM1, TBL2, CAMTA2, MIA3, TTC19, ELMO2, MAST2, POLR2A, PPIP5K1, MDH2, SLC6A2, NAPA, CENPT, ARL4A, DEDD, NDUFB2-AS1, CNTN1, GFPT2, GARS1, MNT, MINK1, MED8, YJU2B,
DOCK3, APOD, KCTD13, GUSB, SCAMP5, SEC24C, DMRT1, SF3A1, TNXB, EP300, DENR, ERP29, NARF, ARHGAP45, KDM6B, KCND2, SFI1, DEGS1, TAX1BP1, RNFT2, ASCC2, MT1H, ZC3H12A, PHLDA2, GTPBP2,
LPIN1, ZFAND6, REG1B, RNF40, GTPBP1, MIR22HG, GPR19, ERGIC2, TRIT1, RECQL5, AIRIM, CD6, NFYC, CXCL3, UPP1, IER2, IFRD1, TBC1D10B, ACSL1, LEFTY1, PID1, ARHGAP33, JUND, BRD9, MYT1,
TMEM39A, CTSW, NPTX2, CSK, PRR36, RAP1B, USP32P2, NLGN4X, CACNA1D, LZTR1, RAP1GAP2, PPP1R17, FUT1, PFKFB3, KDM5C, PRKRIP1, RALYL, MAPK8IP3, CNOT2, CERK, ATP6V0C, PRL, CDIPT, GCAT, HESX1,
WBP2, SRSF11, VPS4A, MMP3, GPR17, NAA50, RNF187, BRD4, TMX4, ZSWIM8, IL1B, TOB2, ETNK1, SEC23B, GRIK2, RNMT, PLAAT1, HPCAL4, ST8SIA5, OS9, TFRC, CYFIP2, PDSS2, BCL3, ZNF654,
CA10, ATG9A, KPNA6, STXBP5L, H2BC21, SYT17, RAB21, MT1M, H2AC25, MT1HL1, PPIE, TUFT1, AHI1, VSIG10, RTL8A, TSNAX, ZBTB48, RAB5A, ARG2, MAP3K3, ST13, YARS1, ORC6, ATG2A, MUC3A,
ETV1, OSBPL8, HECTD4, ATP2B1, ENGASE, SRRD, GOLGB1, RAB7A, INTS15, EMC1, NPRL3, PPCDC, ARRB2, PLK3, INHBE, PRKAR1A, PRND, GID4, ZFPM2, THOC5, SEZ6L2, SND1, SFT2D2, UBN1, SKAP2,
FOXO3, MLYCD, CHAC1, ATP6V0A1, ZNF331, HAGH, FLRT1

Decreased expression (189):
DLGAP5, MSH2, URI1, ENDOD1, ZNF395, SIX1, TBL1XR1, PIBF1, AGPS, SUPT20H, NUDT3, MAG, PER3, NNT, FMO3, CWF19L1, DCAKD, RTP4, UBE2A, ZNF22, SEM1, CYP27A1, SMU1, RGS9, HEY1,
PAAF1, MUC4, SH3PXD2A, SLC1A2, SLC2A10, B3GNT2, SUGCT, GLUD2, VRK2, SLC52A1, TBC1D2, CDKN2A, UGP2, LSM12, SENP6, PGF, HHAT, EXOC5, CDK18, CYBA, N4BP2L1, NCBP1, ZC3H13, CDK2, ANP32E,
FCGRT, RAB14, KRT6B, PPARA, AKR1C3, TRIP11, AKAP5, METTL8, BICD2, ITGA2, ARHGEF5, ZFHX4, OR7C1, NEDD4, YWHAH, SCP2, ANXA4, CLNS1A, CRLF1, CCND2, RYK, ALG8, IFIT1, NCK1, GCLM,
SERPINA10, APAF1, DDX60, FNDC3A, FCHSD2, SMC2, MGAT5, KIT, ANAPC1, DUSP11, STK17B, HOXB2, CDC123, PDS5A, CD177, AQP6, PAPSS1, POSTN, CDIP1, ANKRD26, STOML2, RAB27A, SPTBN1, SPIN1, XRCC4,
LMAN1, PJA1, MNDA, MAP3K2, BDH1, PTTG1IP, CDK5RAP2, SP100, KRT6A, GMPR2, SPG21, HBB, DCAF10, PRSS23, THUMPD2, BACE1, THRAP3, RABEPK, TLK1, DLG1, JCAD, CYP2J2, ARL4C, TMLHE, TGIF2,
E2F5, DTX4, VIM, ECHDC1, HBS1L, SPAG8, BCCIP, SPEF1, IFIT3, MYO1B, CDK5R2, PLIN2, TIMM23, B4GALT1, CYP1A1, SRSF1, MED4, CASP7, RAB4A, SPDEF, ANXA6, PDE6B, RBM7, KRCC1, SIPA1L1,
MRPL3, EIF2S3, JAM3, MRPL17, CUL4A, C2orf68, CYP2W1, SLC39A6, ADCY9, MNAT1, METAP2, NUDT21, ITGB6, SAA4, GPALPP1, SACS, RTCA, BPIFA1, MELK, SLC25A15, GPX1, SMARCAL1, MTO1, PDE6A, RAB38,
AKT1, SLC28A1, KRT37, ST6GALNAC2, GPER1, NHERF2, NIPBL, CDC14B, NPY1R, ALDH1B1, NSD2, CCNG1, C8orf44, SENP7

Set: BRD-K65945126
